Gene list: GSE149468 Fasting-12Hrs Mm OlfactoryBulb
Species: Homo sapiens
Database: Enrichr library Diabetes Perturbations GEO 2022
Study: GSE149468
Set type: genes differentially expressed in disease samples or models against controls
Resource: https://appyters.maayanlab.cloud/#/Gene_Expression_T2D_Signatures

Up-regulated or higher (137):
GJB3, KRT23, CCR7, KRT8, TRPV1, GJD4, FAM124B, UGT2A1, ZSWIM2, SFTPD, MYCT1, SLC5A1, ATP6V0D2, CD3E, CALML4, AGR2, GOT1L1, CER1, PAX8, TFF2, TMEM213, FEZF1, CRACR2A, KLRC2, CCR4,
ACSM4, USP43, CABS1, REG3G, TTR, TMPRSS3, IFITM5, BPIFB4, ELF5, NR1H4, APOA1, CYB5R2, PRSS33, PIGR, LMOD3, GPX6, SACK1C, SULT1E1, SPON2, SEC14L3, LYPD2, UGT2A2, PAH, UMODL1, EMILIN3,
PIP, TC2N, CILP, SCGB1C1, MAGIX, SERPINB7, VMO1, APLNR, SLC44A4, GAL3ST2, GABRP, APOL6, ZSCAN10, DAW1, PLA2G2F, FETUB, SERPINC1, PALM3, CDC50B, UNC5CL, PRND, ANKS4B, BPIFA1, SH2D1A, ADH7,
RASEF, LTA, FAM24A, MUC2, CYP4B1, KLRK1, MUC5B, MYLK2, NHLH1, MS4A10, OBP2A, PON1, TAC4, GPR152, PCDH12, FGF18, SPACA5, CDHR4, BPIFB3, OBP2B, CLHC1, CYP1A1, HOXC4, FOLR1, KRT18,
MS4A14, CYP1A2, IGSF5, BAAT, STMND1, BPIFB6, MEP1A, PRSS22, EFCAB10, IL10, POU4F2, CLDN8, SCN11A, MUC16, SPATA19, FAM47E, PNMA5, HOXB4, SPO11, AQP3, TNIP3, PLA2G4F, ATP6V1B1, EIF4E1B, LENEP,
SLC6A19, TTC29, PAX3, GDF1, IL23A, FTCD, PNMT, FXYD3, CHAD, ARHGEF38, WFDC2, ELF3

Down-regulated or lower (142):
- MYO1H (myosin IH)
- KLHL41 (kelch like family member 41)
- NUTM1 (NUT midline carcinoma family member 1)
- TMEM156 (transmembrane protein 156)
- R3HDML (R3H domain containing like)
- TREML2 (triggering receptor expressed on myeloid cells like 2)
- KEL (Kell metallo-endopeptidase (Kell blood group))
- TMCO2 (transmembrane and coiled-coil domains 2)
- TECRL (trans-2,3-enoyl-CoA reductase like)
- TEX12 (testis expressed 12)
- ELANE (elastase, neutrophil expressed)
- ITGAD (integrin subunit alpha D)
- PKD1L1 (polycystin 1 like 1, transient receptor potential channel interacting)
- RUNX3 (RUNX family transcription factor 3)
- SLC39A5 (solute carrier family 39 member 5)
- ATF3 (activating transcription factor 3)
- FBP1 (fructose-bisphosphatase 1)
- CNR2 (cannabinoid receptor 2)
- TIMD4 (T cell immunoglobulin and mucin domain containing 4)
- GHRHR (growth hormone releasing hormone receptor)
- GRIN3B (glutamate ionotropic receptor NMDA type subunit 3B)
- MLANA (melan-A)
- EGR3 (early growth response 3)
- MYF5 (myogenic factor 5)
- GALNT2 (polypeptide N-acetylgalactosaminyltransferase 2)
- CLEC4D (C-type lectin domain family 4 member D)
- GATA1 (GATA binding protein 1)
- PLIN4 (perilipin 4)
- TMEM139 (transmembrane protein 139)
- LRRC10 (leucine rich repeat containing 10)
- SPIC (Spi-C transcription factor)
- SYCP1 (synaptonemal complex protein 1)
- SPINT3 (serine peptidase inhibitor, Kunitz type 3)
- LRR1 (leucine rich repeat protein 1)
- HGFAC (HGF activator)
- CPA5 (carboxypeptidase A5)
- CAMP (cathelicidin antimicrobial peptide)
- HCRT (hypocretin neuropeptide precursor)
- SLC5A12 (solute carrier family 5 member 12)
- NPFFR2 (neuropeptide FF receptor 2)
- SLC9A3 (solute carrier family 9 member A3)
- CEACAM19 (CEA cell adhesion molecule 19)
- CEBPE (CCAAT enhancer binding protein epsilon)
- MNDA (myeloid cell nuclear differentiation antigen)
- BCL3 (BCL3 transcription coactivator)
- JHY (junctional cadherin complex regulator)
- DGKH (diacylglycerol kinase eta)
- PGLYRP2 (peptidoglycan recognition protein 2)
- AKR1D1 (aldo-keto reductase family 1 member D1)
- TRIML1 (tripartite motif family like 1)
- DUSP2 (dual specificity phosphatase 2)
- NR4A3 (nuclear receptor subfamily 4 group A member 3)
- TFAP2E (transcription factor AP-2 epsilon)
- TDRD12 (tudor domain containing 12)
- APOC4 (apolipoprotein C4)
- FAM167B (family with sequence similarity 167 member B)
- LARS2 (leucyl-tRNA synthetase 2, mitochondrial)
- IL17RE (interleukin 17 receptor E)
- MPO (myeloperoxidase)
- COL10A1 (collagen type X alpha 1 chain)
- SLC26A5 (solute carrier family 26 member 5)
- POU2AF1 (POU class 2 homeobox associating factor 1)
- ARL9 (ARF like GTPase 9)
- TEX29 (testis expressed 29)
- FLG (filaggrin)
- KLK9 (kallikrein related peptidase 9)
- C3 (complement C3)
- NRK (Nik related kinase)
- GSTA1 (glutathione S-transferase alpha 1)
- SLC67A2 (solute carrier family 67 member 2)
- AGPAT2 (1-acylglycerol-3-phosphate O-acyltransferase 2)
- MYOZ2 (myozenin 2)
- SPATA18 (spermatogenesis associated 18)
- ANKMY1 (ankyrin repeat and MYND domain containing 1)
- IGLL1 (immunoglobulin lambda like polypeptide 1)
- FOSB (FosB proto-oncogene, AP-1 transcription factor subunit)
- CD5L (CD5 molecule like)
- ATP1A4 (ATPase Na+/K+ transporting subunit alpha 4)
- TMEM207 (transmembrane protein 207)
- MUC13 (mucin 13, cell surface associated)
- GHRL (ghrelin and obestatin prepropeptide)
- KLF1 (KLF transcription factor 1)
- HMGA2 (high mobility group AT-hook 2)
- HPSE2 (heparanase 2 (inactive))
- HEMGN (hemogen)
- CHRM5 (cholinergic receptor muscarinic 5)
- CAPN11 (calpain 11)
- GLIPR1 (GLI pathogenesis related 1)
- PRG2 (proteoglycan 2, pro eosinophil major basic protein)
- RAX (retina and anterior neural fold homeobox)
- CTSG (cathepsin G)
- TRPM1 (transient receptor potential cation channel subfamily M member 1)
- NEK10 (NIMA related kinase 10)
- GCSAM (germinal center associated signaling and motility)
- CCL24 (C-C motif chemokine ligand 24)
- FOSL2 (FOS like 2, AP-1 transcription factor subunit)
- BANK1 (B cell scaffold protein with ankyrin repeats 1)
- AMDHD1 (amidohydrolase domain containing 1)
- HPX (hemopexin)
- TLR9 (toll like receptor 9)
- TREH (trehalase)
- CUZD1 (CUB and zona pellucida like domains 1)
- NT5C1A (5'-nucleotidase, cytosolic IA)
- UPK1A (uroplakin 1A)
- CD96 (CD96 molecule)
- CIMAP1A (ciliary microtubule associated protein 1A)
- SH2D4B (SH2 domain containing 4B)
- IGSF9B (immunoglobulin superfamily member 9B)
- RLN1 (relaxin 1)
- ZBED6 (zinc finger BED-type containing 6)
- SLA2 (Src like adaptor 2)
- EGR2 (early growth response 2)
- SPINK4 (serine peptidase inhibitor Kazal type 4)
- LOXL4 (lysyl oxidase like 4)
- MGARP (mitochondria localized glutamic acid rich protein)
- CD300E (CD300e molecule)
- CLDN20 (claudin 20)
- GDF3 (growth differentiation factor 3)
- PAX1 (paired box 1)
- WEE2 (WEE2 oocyte meiosis inhibiting kinase)
- ANKDD1A (ankyrin repeat and death domain containing 1A)
- IL2 (interleukin 2)
- FOXE3 (forkhead box E3)
- PDIA2 (protein disulfide isomerase family A member 2)
- ARL13A (ARF like GTPase 13A)
- SMCO1 (single-pass membrane protein with coiled-coil domains 1)
- CCDC187 (coiled-coil domain containing 187)
- DPEP2 (dipeptidase 2)
- EDARADD (EDAR associated via death domain)
- ACP7 (acid phosphatase 7, tartrate resistant (putative))
- SERPINF2 (serpin family F member 2)
- UCMA (upper zone of growth plate and cartilage matrix associated)
- BEST2 (bestrophin 2)
- SERPINB10 (serpin family B member 10)
- GZMB (granzyme B)
- GLP1R (glucagon like peptide 1 receptor)
- ZBP1 (Z-DNA binding protein 1)
- EPSTI1 (epithelial stromal interaction 1)
- PPBP (pro-platelet basic protein)
- MYL3 (myosin light chain 3)
- RAG1 (recombination activating 1)
- SCNN1G (sodium channel epithelial 1 subunit gamma)
